CPC006 SW948 6H-valproic acid-10.0
Homo sapiens, Enrichr library LINCS L1000 Chem Pert

Set type: genes differentially expressed after treatment with a drug or compound
Resource: https://clue.io/

Up-regulated or higher (79):
DOCK6, NEMP1, IL16, ITGB1BP1, MYO10, CD80, QKI, KCNJ12, HTR5A, WASHC3, ITIH4, NEU2, ITCH, HUNK, OAT, RTN3, NOX4, EHD2, RPS16, NRXN2, NSUN6, DGCR6L, RETSAT, EDEM1, ZNHIT2,
CUL9, ICAM2, ASAP2, SYNRG, DYNC1LI2, CTTN, ZNHIT6, IGLL1, PLCE1, GTF2H2B, LAMP2, ITGBL1, CEP72, ITGA2B, PRPF4, DDX28, PDE4DIP, HUS1, LETM1, IRS4, ZNF783, ADA, CALU, LMO4, WSB1,
BAG3, TIMM22, EID1, RGS9, PATJ, ADK, LOC100507619, TANC2, EPS15, THAP9, LOX, TALDO1, KDM4A, PPFIBP2, LPAR2, CLU, APOA1, LOXL2, COL4A3, AP3B1, SHTN1, PLPBP, TCF20, CBLL1, AP1M2,
IGHMBP2, PPIA, ITGA5, TERF1

Down-regulated or lower (76):
- ABHD2 (abhydrolase domain containing 2, acylglycerol lipase)
- ACRV1 (acrosomal vesicle protein 1)
- ADGRB3 (adhesion G protein-coupled receptor B3)
- ADM (adrenomedullin)
- ADPRH (ADP-ribosylarginine hydrolase)
- ADSL (adenylosuccinate lyase)
- AGRN (agrin)
- AKR1C1 (aldo-keto reductase family 1 member C1)
- AMT (aminomethyltransferase)
- AMZ2 (archaelysin family metallopeptidase 2)
- AP3S2 (adaptor related protein complex 3 subunit sigma 2)
- APBB2 (amyloid beta precursor protein binding family B member 2)
- APOBEC3G (apolipoprotein B mRNA editing enzyme catalytic subunit 3G)
- ARHGAP25 (Rho GTPase activating protein 25)
- ARL3 (ARF like GTPase 3)
- ARRB2 (arrestin beta 2)
- ASAP3 (ArfGAP with SH3 domain, ankyrin repeat and PH domain 3)
- BCAT1 (branched chain amino acid transaminase 1)
- BCAT2 (branched chain amino acid transaminase 2)
- BCL7A (BAF chromatin remodeling complex subunit BCL7A)
- BLNK (B cell linker)
- BLOC1S1 (biogenesis of lysosomal organelles complex 1 subunit 1)
- BMP2K (BMP2 inducible kinase)
- BNC2 (basonuclin zinc finger protein 2)
- BTBD7 (BTB domain containing 7)
- C6orf62 (chromosome 6 open reading frame 62)
- CACNB1 (calcium voltage-gated channel auxiliary subunit beta 1)
- CASKIN2 (CASK interacting protein 2)
- CBFB (core-binding factor subunit beta)
- CCL19 (C-C motif chemokine ligand 19)
- CCL5 (C-C motif chemokine ligand 5)
- CCR3 (C-C motif chemokine receptor 3)
- CCR9 (C-C motif chemokine receptor 9)
- CD4 (CD4 molecule)
- CD7 (CD7 molecule)
- CENPE (centromere protein E)
- CHI3L1 (chitinase 3 like 1)
- CIB2 (calcium and integrin binding family member 2)
- CLNS1A (chloride nucleotide-sensitive channel 1A)
- COL8A1 (collagen type VIII alpha 1 chain)
- CRB1 (crumbs cell polarity complex component 1)
- CRNN (cornulin)
- DHRS2 (dehydrogenase/reductase 2)
- DIAPH1 (diaphanous related formin 1)
- DNAJC2 (DnaJ heat shock protein family (Hsp40) member C2)
- DNAJC4 (DnaJ heat shock protein family (Hsp40) member C4)
- DOCK2 (dedicator of cytokinesis 2)
- EHMT1 (euchromatic histone lysine methyltransferase 1)
- EIF1AX (eukaryotic translation initiation factor 1A X-linked)
- EIF1B (eukaryotic translation initiation factor 1B)
- EPHB1 (EPH receptor B1)
- ERBB3 (erb-b2 receptor tyrosine kinase 3)
- ESRRA (estrogen related receptor alpha)
- FGFR2 (fibroblast growth factor receptor 2)
- GOLPH3L (golgi phosphoprotein 3 like)
- GTSE1 (G2 and S-phase expressed 1)
- HADHA (hydroxyacyl-CoA dehydrogenase trifunctional multienzyme complex subunit alpha)
- HCG4 (HLA complex group 4)
- HEG1 (heart development protein with EGF like domains 1)
- HESX1 (HESX homeobox 1)
- HOXA2 (homeobox A2)
- HPCAL4 (hippocalcin like 4)
- LDAH (lipid droplet associated hydrolase)
- MAGEB2 (MAGE family member B2)
- NOP14-AS1 (NOP14 antisense RNA 1)
- NRIP1 (nuclear receptor interacting protein 1)
- PAK6 (p21 (RAC1) activated kinase 6)
- PSMC6 (proteasome 26S subunit, ATPase 6)
- PVRIG (PVR related immunoglobulin domain containing)
- SESN1 (sestrin 1)
- TMEM258 (transmembrane protein 258)
- TNFRSF4 (TNF receptor superfamily member 4)
- TP53 (tumor protein p53)
- ZNF821 (zinc finger protein 821)
- ZNF83 (zinc finger protein 83)
- ZNF862 (zinc finger protein 862)
